Progesterone receptor isoform B  GSE45643 mcf7:215
Homo sapiens, Enrichr library MCF7 Perturbations from GEO

Study: GSE45643
Set type: genes differentially expressed in MCF7 cells after a perturbation
Resource: http://www.ncbi.nlm.nih.gov/geo/

Up-regulated or higher (328):
GINS2, RFWD3, MELK, CENPM, TUBA3D, MCM7, CENPN, ADA, NMB, METTL1, CDC45, MCM2, GEMIN2, CEP78, FANCI, RRM2, ECT2, NUDT5, CCNB1, HMMR, NT5C2, TUBA1C, FHL2, H19, PRC1,
CA12, UBE2C, HJURP, DNAJC9, NEMP1, SLC7A5, FEN1, TYMS, SGK1, SLC3A2, CCNF, CDK2, DDX21, PARPBP, NUP37, HSPA14, EFHD2, NDC1, ANAPC7, KLK11, DKC1, LDLR, OLFM1, GALK1, NEIL2,
ELOVL2, NME1, ASF1B, PKIB, PTTG3P, HPRT1, ZMYND19, CENPA, TMEM40, EEF1E1, MAP3K20, KIF20A, RUVBL1, GAS2L3, BYSL, CMSS1, PUM3, RRS1, UGT1A6, PHLDA1, NCAPG, H2AZ1, SNAR-A1, HSPH1, DARS2,
SGO1, GINS3, NAA15, SNHG15, PRR11, PTGES, CHAF1B, SPDL1, RUMY2, HNRNPAB, PFAS, SNX5, BCL2L12, PGLYRP2, OIP5, PRR32, CYP24A1, PPIL1, PIMREG, NOCT, PRMT1, CKAP2L, LRR1, CCNB2, GTPBP4,
MRPS17, SIAH2, NOP16, YBX1, PSMG1, CUEDC1, RAB31, PDZK1, CELSR2, CCDC167, TUBA1B, RPL36A, CDK1, DDX39A, VRK1, UGCG, E2F2, NR2C2AP, TFDP1, PRSS23, DLGAP5, CCN5, SACK1D, TOMM40, NXT1,
HAUS8, SPC24, FIRRM, RAI14, RACGAP1, PPRC1, RDX, ASB13, TMEM64, RPL39L, SERPINA3, TACC3, LIG1, AURKA, VGF, POLA2, KIF20B, CENPW, MGP, TROAP, CKS1B, KAT2A, CAV1, POLE2, SLC7A1,
ANLN, HSP90AA1, ABCE1, TUBA1A, NCAPD2, LAD1, COLGALT1, MIR1228, EZH2, TMPO, MSI2, RFC4, PDSS1, FOS, PBK, MCM6, PLK4, POLE3, RPS7, C1QBP, PUS7, CDCA3, ADISSP, RFC3, EXOSC7,
TUBB4B, H2AX, HSPA8, AHSA1, NUDT1, TUBB6, MYOF, BRIX1, GLA, TTK, GART, POC1A, GEMIN6, MRPL12, ISG20, CDT1, KPNA2, ACTN1, PGR, GPN3, RAPGEFL1, PDCD5, CDCA8, HMGB2, TPX2,
SCARB1, CTPS1, RPL29, KIFC1, SUSD3, NUSAP1, CDC20, BORA, CKS2, IRS1, MIR586, PRIM1, FABP5, HNRNPA1, RASGRP1, HERC5, PNP, NOP56, ACTG2, CCDC34, ZNF462, TSKU, COXFA4L3, PRPF4, OIP5-AS1,
AKR1C3, STIL, TOP2A, CENPF, RMI2, BARD1, DDIAS, HSPE1, HSP90AB1, BRI3BP, NOLC1, ANKRD33, HSPB8, TK1, AQP8, ADCY3, MCM10, LYAR, PTTG1, THBS1, ACOT7, DEPDC1, FAM216A, TRIP13, UHRF1,
ALYREF, UBE2T, HAUS1, CDCA7, AIMP2, KNTC1, DNLZ, CCNA2, NPM3, GFRA1, KIF4A, DCTPP1, LMNB1, XRCC3, FOXM1, HNRNPA1P33, SPATS2L, TTF2, TUBB, RRM1, CEP55, GPX2, KIF14, RNASEH2A, FOXC1,
AURKB, PHF19, RERG, GEMIN4, CDCA4, SEPHS1, NUP107, FKBP4, EMG1, LMNB2, AMD1, NECAB1, CDCA5, CDCA2, HAUS7, TIMELESS, PAPSS2, UCK2, TOR3A, TFF1, KNSTRN, RNF26, KIF2C, ATAD2, MYC,
ABHD3, BUB1, LOXL4, CENPE, IFRD2, NUP205, CDKN3, CTSD, RAD51AP1, NCAPG2, TUBA3E, PCP4, BMP5, NIP7, BIRC5, SCARNA10, PPP1CC, ASPM, BOP1, TUBB3, ALKBH2, SNRPF, CENPK, ZWINT, ANXA1,
IGFBP4, RANBP1, TOMM5

Down-regulated or lower (272):
APBB3, C9orf152, WDR13, MYL5, CEACAM6, H2AC8, CRACR2B, S1PR3, IFI6, CKMT1B, RHOC, FBP1, GLS, H2BC8, ABCC5, TMEM59, ATP2C2, TENT5C, BBOF1, SAT1, CIRBP, CTNND2, BCAR3, SELENBP1, SLC67A1,
ASGR1, TMEM132A, ECH1, PIK3IP1, BAMBI, SASH1, CGNL1, CAMK2N1, CERS2, KIAA0319L, RNF43, SNORA12, GADD45G, PPFIBP2, IDNK, ZNF704, BIK, ERGIC1, TRAK2, C17orf58, ERMP1, SUSD6, GSTT1, ALDH4A1, PCDH10,
LYPD3, VPS51, QPCT, INSIG2, KRTDAP, NDRG1, SSPOP, KAT2B, TSC22D3, KRT86, ST8SIA4, WNT3A, UBL3, YPEL3, INHBB, SUSD2, UPK3B, TMEM205, DDIT4, NUDT7, MMP16, KIF13B, TXNIP, GPX3, SLC35A1,
PPP1R3C, HID1, CYSTM1, PCMT1, SALL4, CPE, SLC2A10, BTG2, H2AC19, SGSM2, AIG1, POLD4, LMBRD1, H3C10, RERGL, H2BC21, IQCK, SGCG, GNS, OPLAH, TMEM150C, ARHGAP32, H2BC12, BCL6, CYP2J2,
ATXN7L3B, MT1H, PVALB, H2BC5, TSPAN9, PLBD1, ABCC3, RAB26, PLEKHF1, SELENOP, IQCN, PROM2, MEF2D, YPEL5, CSTA, UPK1A, TM7SF2, GDPD3, ID1, GUSBP2, CORO1B, RWDD2A, DRAM1, PPP1R2, CCDC28A,
DLX1, GHR, H1-2, SERHL2, OSBP, TWIST1, DEPP1, CRIP1, TTC3, TACC1, RNF144B, ST6GAL1, KIAA0513, MST1, CREB3L4, SLIT2, TM4SF1, LIMA1, PMP22, ACSS1, BBS1, ADCY6, TNFRSF11B, CCNG2, ATOSA,
LMO4, H2AC6, ARSD, PLGRKT, MT1F, ALDH3B2, LAMB2, SMARCE1, SC5D, CHST15, PMS2P4, KCNJ13, S100A6, RAP1GAP, EFHD1, MARCKS, CXCR4, H4C8, IRF9, DHRS1, SFXN1, COBL, CRIP2, SIDT1, SCARB2,
ZNF467, ZMYND8, GCNT1, CYB5R1, PACSIN2, ANTXR2, SCARNA13, PNPLA7, MUC1, HELZ2, TRIQK, FGFR4, HCAR1, SPIRE2, TP53INP1, PGM5, YIPF1, ACAA2, CAPN5, RFTN1, H3C7, RHBDF1, AUTS2, TLE1, HILPDA,
TENM3, IGSF3, PXDN, TGFB3, SIL1, RHBDL3, HEBP2, GUSB, SRGAP3, MOCOS, CKMT1A, RBKS, ORMDL3, TGFBI, LRFN5, HSD17B14, SORL1, TIMP3, CYP4B1, TRPT1, KRT7, UPK2, LOC283070, SCARNA9, FAM174B,
PITPNM1, SSBP2, RTL8C, MB, ADIRF, ATP1A1-AS1, UPK3BL1, CCDC9B, BCAS3, DYNLRB2, YPEL2, LRRC26, MXD4, ARHGAP39, SPDEF, H2AC18, PDE4A, SMIM14, ST3GAL1, H2AC17, ACAT1, S100A16, PRRG2, ACHE, PRRT3,
ARID5B, MCCC1, ADIPOR2, H3C11, TMC4, ELAPOR1, VAMP5, CLIC3, SH3BGRL2, SYNJ2BP, WIPI1, FNBP1, ID2, ZBTB42, CBX6, GATA3, LMCD1, TPK1, TMEM94, EPAS1, C1orf115, GRN
